Organism: Homo sapiens
Source: Harmonizome dataset NIBR DRUG-seq U2OS MoA Box Gene Expression Profiles
Set type: drug perturbation
Association: gene-drug perturbation associations by differential expression of gene following drug perturbation
Measurement: gene expression by RNA-seq

Increased expression (15):
PPDPF, MBD3L5, RHOG, PHPT1, UBE2C, TPM2, KRT17, COLQ, SNRPB, PRDX5, TMED1, PGP, NDUFA3, PRPF8, NADSYN1

Decreased expression (27):
BTG3, FHL2, LRRC42, UBE2E2, EIF4A2, MTHFD1L, PRIM2, RPL9, MAGED1, RPS12, DUT, CDC42EP3, MAP3K4, NPC2, RPAP2, PBDC1, CSTB, MDN1, RAN, EIF4E2, AEN, RNF103-CHMP3, COX7C, HINT1, EIF3L,
RPL11, DUSP12

Gene set: BD-31-AE17_1uM
Dose=1uM, 1H-indol-4-ylmethanol, OPRL1 antagonist targeting OPRL1 (Novartis, 2773457)
Link: https://pubchem.ncbi.nlm.nih.gov/compound/2773457
